Gene set: CRCGN017_MCF10A.TP53.M_24H:A03
Species: Homo sapiens
Database: Harmonizome dataset Carcinogenome Chemical Perturbation Carcinogenicity Signatures
Description: DMSO perturbation at 24 h in MCF10A.TP53.M (Carcinogenome)
Set type: small molecule perturbation
Association: gene-small molecule perturbation associations by differential expression of gene following small molecule perturbation
Measurement: gene expression by L1000 assay

Increased expression (49):
AGL, AGR2, CXCR4, ECD, VGLL4, EPHB2, NCK1, CNRIP1, TBPL1, SLC25A2, HKDC1, SP3, OLFML2B, CENPE, ABCC4, TECR, COMP, ADIPOQ, TPD52L2, BNIP3, PRB4, PRH1, CISD1, MSL2, ATP1B3,
NECTIN4, MUC7, FKBP3, RBP4, PSMA4, KIN, SKIC8, MED28, SMIM10L1, UPF2, PPIH, CASP7, SLIRP, PHF10, VIL1, TCFL5, PRPF18, HEBP2, NCOA6, DAZAP1, OLA1, DVL3, ADH7, PAX9

Decreased expression (111):
COG2, RNF167, PMM2, TES, HSPA8, UFM1, UBE3C, FOS, CNDP2, COG7, RALGDS, TCTA, SDC1, IGFBP7, SLC6A12, PGBD5, KRT86, DENND1B, CYP27A1, GDPD2, FOXL2, SRD5A2, KRT14, PTPRK, RNF2,
IGFALS, KDM3A, PPP1R17, CPM, CLDN6, TCEAL2, LITAF, PARP8, CTSW, UPB1, CRTAM, PRUNE2, BMP4, GSDME, CLXN, MMP23B, RORC, HAO2, NDNF, CAPN9, MTRF1, CUBN, IGFLR1, GYPC, SLC29A3,
HIRIP3, TNFSF12, DPYS, OSBPL3, CST7, SV2A, CFAP45, DENND2B, ACY1, PTHLH, CYP27B1, TBX2, NLGN3, TCF21, ABCG2, MAT1A, NEK11, SLC38A4, FASLG, SLC49A3, GPR12, HAGH, CTSO, SERPINA5, MTTP,
GFOD1, SPTBN4, WFDC1, PLP2, KLRC3, LCAT, CENPQ, CCDC198, DHX58, DPF1, NHERF4, CSDC2, FCN3, EFCC1, KDM8, ANKRD37, JMJD4, CFHR3, AMIGO2, HPR, SLC9A5, USP2, EXOC2, CD3E, DPF3,
RIT2, SPIN2A, SRPRA, ADAT1, PIPOX, GPR153, SLC17A1, SLC22A2, RASL11B, ANXA10, HAO1
